Organism: Homo sapiens
Source: DSigDB
Evidence: expression signature from Connectivity Map microarrays

Down in MCF7 cells (1):
- JUN (Jun proto-oncogene, AP-1 transcription factor subunit)

Down in PC3 cells (2):
CCN1, CCN2

Up in PC3 cells (4):
- CHAC1 (ChaC glutathione specific gamma-glutamylcyclotransferase 1)
- DDIT4 (DNA damage inducible transcript 4)
- NUPR1 (nuclear protein 1, transcriptional regulator)
- TRIB3 (tribbles pseudokinase 3)

Compound: AG-013608
